Set: Enterovirus 71_4Hour_None_GSE15323
Species: Homo sapiens
Database: Harmonizome dataset GEO Signatures of Differentially Expressed Genes for Viral Infections
Study: GSE15323
Link: http://www.ncbi.nlm.nih.gov/geo/query/acc.cgi?acc=GSE15323
Set type: virus perturbation
Association: gene-virus associations by differential expression of gene following viral infection
Measurement: gene expression by microarray

Increased expression (300):
DCD, CWH43, LOC151121, FAP, PPFIA2, DUSP23, FAM182A, CD40LG, LOC100506851, TGM7, NOP14-AS1, NOXRED1, S100A2, FSCN2, FLJ13744, GPR32, ARF1P1, TNFRSF10D, SLC39A2, CDH17, IPCEF1, UGT1A, LOC100130548, OR5J2, MTNR1B,
TSPYL3, LCAT, FCGR1A, FMO2, SMAD5-AS1, GH1, ADRB2, LOC100128239, IL4, LOC100507513, KRT77, CYP2F1, TAAR9, CCDC116, FLJ38576, USH2A, EDARADD, CCN1, PHOX2B, TRPM5, CNMD, LOC100129175, MS4A7, MAFF, BRS3,
GCG, LOC100130268, EPN2-IT1, KIAA1210, CD200, HTR1D, PRDM8, KRT18P38, NMBR, DNASE2B, CRYBA4, SELP, NFATC2, PLPP5, DBIL5P, HAO1, KRT74, DPY19L1P1, LOC100505650, LOC100130744, KRTAP17-1, KRT36, ZNF345, ITLN1, GSTT2,
EMID1, FAM167A-AS1, TPH2, MCF2L-AS1, PLAAT5, RPL38, TXNIP, TYRP1, SOX5, LINC01618, RAD21-AS1, DUSP21, IGLV6-57, LINC00648, ZAP70, OR2B3, PARK7, ANKLE2, SRPRB, GPA33, UPK3A, LOC100996549, TOP1MT, ADRA2B, CD1B,
TLX3, GJA10, GPR52, POLR3E, PSORS1C3, TOP1P2, SLC38A2, CYP11B1, KCNK13, LOC646484, ZSCAN1, CLEC5A, LINC02873, NEGR1-IT1, HOXD10, MYL2, COL9A3, DLX3, SLC22A9, ADRA1B, WDR97, NPC2, LGALS13, RARRES1, GABRB1,
DEFB123, PFKFB3, TACR3, RPA4, KLK6, CST9L, GLRA1, NR1H4, LOC340074, C9orf57, KCNG2, LOC100131864, GML, LINC02880, DPEP2, NANOS2, LOC148709, NOX5, PPBPP2, LOC728805, GAFA1, LOC284240, XAF1, VTI1A, COA8,
NPY, LOC100131763, ADORA3, SOSTDC1, SLC1A6, LOC202025, TMEM238, RGS4, FBXL22, LINC00543, NPSA, NLRP6, TPPP2, OR2B2, NLRC3, FSHR, MUC16, RHBG, KRTAP9-8, NSD1, EGFL6, ZFTA, BMP3, MEP1A, STAT4,
BMX, ATP1B3, RGPD1, JAKMIP2-AS1, GRK4, SPRR1B, FOSB, C6, ETAA1, CLEC4E, SLC35H1, LOC284009, LINC01148, SPAG11B, KCNK4, EMX1, F2RL3, NAPSB, TBXAS1, OR52K3P, ANKS4B, TM4SF5, OR10H3, LOC100134040, CCN2,
ATXN3, ENDOU, BTN1A1, CXCL3, ADAMTS16, LOC441086, NKX2-2, GLTPD2, F9, LRRC4, CEP43, GFAP, DEFA4, RDH16, FXYD4, LGALS8-AS1, LOC100240734, IQCF6, LINC00525, CFHR5, PDE1B, TMPRSS11D, PIK3C2G, SCGB3A2, RASGRP1,
ITGAD, DRD3, ASB10, DKK3, PRSS38, CYP4F22, PDZK1, CPNE6, SFMBT2, OR51B5, KRT39, SLC2A3, HBM, SLC24A1, RDH12, H2AC25, SRY, MTNR1A, PCDHGA11, GRHL3, RLN3, MIR7-3HG, SPAG11A, LOC100507006, GHRH,
CYP1B1-AS1, DAZ4, C1QTNF4, MMP12, MTMR8, NEFM, LOC100128175, DAB1, TPD52L1, ARL3, LOC100131756, PRICKLE2, RNF183, KIR3DS1, BLNK, ISX, COA1, ZBTB32, PRNT, PXT1, EIF4E1B, GJB5, ACOX3, CTAGE1, AAGAB,
CYP11A1, LINC00529, ZP4, LRRC3, ADAM18, HERC2P3, MIR205HG, KRTAP10-12, FAM47A, LOC100507560, CSNK1A1P1, MYO1H, GRAP2, NKX1-1, SLC5A7, SVOPL, AP1M2, NYAP2, HCG27, SLC9A6, JAK3, NPW, KRT25, CHIT1, MGC24103

Decreased expression (300):
TMED2, CXCR4, DYNC1LI2, ILF3, RHOA, CAPRIN1, DICER1, HSP90AA1, FSTL1, NUDT3, CDK6, PAM, IGF2BP3, TOP1, ARPC1A, LAPTM4B, IGF2, PSAT1, SKP2, SRPRA, EIF5, PTMS, RAD21, FAT4, FRYL,
ANP32E, LIPA, PBRM1, NNAT, YME1L1, YWHAE, TWF1, OCIAD1, VDAC3, YWHAZ, SEPTIN2, BCHE, BCAP29, PLAAT3, BCAT1, DST, P4HB, PTPRO, CANX, UBE4B, ITGA6, DENR, GABRB3, ATXN7L3B, CENPH,
ACTR2, CAND1, UQCRC2, SYNPO2, JAM3, MCUB, DDX42, AKIRIN1, ZWILCH, ENTPD4, IPO7, CLTC, TM9SF3, C1orf56, GLUD1, TMEM33, RRAGB, TUBB2A, HMGN1, NLN, AP3S1, EPB41L3, HSPH1, CLIC4, ENOPH1,
NRIP1, SMARCC1, ZFR, NAA15, MINPP1, TSPAN4, ZMYM4, PRKACB, MT-ND2, HSP90AB1, USP14, PRXL2A, HLTF, ASNSD1, DCN, FMNL2, ADSS2, CACNA2D1, LYAR, TRPM3, WDR3, DHX15, SOCS5, HSPA8, SRP72,
ROCK1, CFL2, DLG1, VPS13C, CSDE1, ASAP1, SYNCRIP, EDNRA, NOLC1, LSM14A, EIF2S3, MTNAP1, MATR3, PRPS2, ARPC4, TRA2B, MT-CO3, PDLIM3, RBM25, SDC1, MANBAL, PDS5B, TMEM230, GALNT1, LDHA,
SRRM1, TUG1, MRPS10, TENM3, ONECUT2, GDI2, METTL13, ACLY, ZZZ3, PURA, ERO1A, PDZD11, FOXO3, PTP4A2, B4GALT5, LOC727924, ALDH5A1, RHOQ, MACF1, SLC39A6, CALU, NUCKS1, OSTC, HCG18, SNX9,
UTRN, AGPS, TOMM22, FBXO5, MAP1LC3B, MAP3K7, DLEU2, MCMBP, UBE2F, BAG5, PRKD3, PGD, IL17RD, PPP3CA, RBPJ, PLCD1, TMEM50A, CDCA2, SLC7A2, UNC13B, SACS, ATRX, MMADHC, SCFD1, DIMT1,
RRM1, KLHL23, PSMD10, NELL2, HSPE1, TRIM10, DHRS7, UBE2K, CALM1, KCTD5, TSEN15, YRDC, PDGFC, CDC16, ZNF704, C11orf58, REEP5, RRBP1, RARA, ATP6V0A2, PPA1, EPC1, RASSF9, ARL4C, ERGIC2,
UBTD2, COL5A1, VKORC1L1, TOP2A, SEC11A, SNX3, RAPH1, NFIA, DHX9, SEC23IP, ANLN, WNK1, PALLD, SRSF9, DCAF6, VAMP3, C4orf46, SHC3, G3BP2, TRUB1, ERH, DYNLL1, TFRC, LARS1, HS2ST1,
WWTR1, PUM2, GNPNAT1, FAM135A, B2M, CBFB, KDELR2, PECAM1, ZFP62, ZNF407, FSCN1, NXPE3, BAZ1A, TMEM126A, STOX2, DCBLD2, TRPM6, PRPF4, CCDC47, SETD7, RPL10, NDUFAF2, RBMXL1, FBXW2, POLR3C,
PGK1, TRPV5, QKI, IER5, SLC15A4, CNN3, ATMIN, TTC3, DEGS1, PTP4A1, ARPC5, SF3B1, CEP20, ZC3H18, SNRPN, POLR2K, PJA2, RPA1, MT-ATP6, CCND2, COPB2, B3GNT5, MANSC1, OAZ1, WASL,
ARF4, LTB4R, DTX3L, PTPRD, TNKS, ZBTB38, SPRY4, CPSF6, KPNA3, COCH, LRP8, FHL1, SENP2, TRIM59, NSUN7, ATP2B4, IGF2R, PCBP1, RBBP4, FYTTD1, BTG1, EMB, SET, IQGAP1, PAFAH1B1
